Organism: Mus musculus (genes given as human orthologs)
Source: Harmonizome dataset RummaGEO Gene Perturbation Signatures
Set type: gene perturbation
Association: gene-gene perturbation associations by differential expression of genes across RNA-seq samples from NCBI GEO
Measurement: gene expression by RNA-seq

Increased expression (682):
BIRC2, REPIN1, SURF6, XPOT, MICU3, BTG1, SPATA2, NFKB2, DDR2, TGIF1, MYRIP, ASCC3, SLC25A39, VEGFA, HSPA5, RIGI, ZNF639, KANSL1L, SLC6A9, NIBAN1, PPM1A, BRPF3, GGA1, P2RX7, TIPARP,
ZNF221, CPOX, FAM193A, CHTOP, RBSN, WDR81, CDK11B, CWC27, ZNF507, ELFN2, ZBTB17, SLC1A4, MKNK1, AKNA, CCDC157, MAPKAPK3, C1GALT1, TOR1AIP2, PLSCR2, GLCE, ZNF3, TENM4, RESF1, LRIG2, ZNF638,
GPT2, ZNF496, ZFYVE16, SAMD9L, PATJ, UNKL, N4BP1, CNOT12, DUSP11, ZNF646, MID1IP1, ZNF236, HMOX1, DUS2, ANXA7, TMBIM1, TMEM209, TIGD2, PPP4R1, ACAD10, TAF15, CRKL, SERPINF1, USP36, DQX1,
SGPL1, IGF2BP1, CRYZL1, VPS11, CHRNB2, NFU1, EP300, BTBD9, LRIF1, ACTR3, TMEM106A, TIMP3, PLA2G2E, RBM22, NDNF, CDSN, PDLIM7, TG, DNAJA3, THUMPD3, FBXO42, LMBRD1, ARRDC3, KAT5, SELENOW,
ARPC5L, GNL3, CCL5, TXNIP, USP25, ADH7, PLCL1, EEF2K, DMTF1, ZBTB35, SEMA3C, CDK13, JUN, USP40, ERAP1, CTTNBP2, ERCC5, DDX5, PARP6, CTH, YARS1, IPO4, CDK12, CEBPG, SLC39A14,
CCN1, HAX1, SYNE1, ANKRD12, GPATCH2L, FBXO38, CD274, PPM1K, CLCN3, POLDIP3, SLC38A1, FOXJ3, H2AC1, DTHD1, KANSL3, NLE1, KLF4, UNC5B, RARS1, ZNF317, EPB41L4A, BCL6, ARL14EP, PPP1R15A, APOBR,
STAM, SMCR8, WARS1, ATXN2L, NOC3L, CDKN1A, UBP1, KLC4, ESRRG, UBR2, FLAD1, NBR1, SMG7, NFKBIE, IRF9, FITM2, SLC38A7, IL6, RBM15, CD74, HSPA9, ODC1, XPNPEP3, CLIC4, SMNDC1,
GRAMD1B, SPG21, CEP170B, ANK2, PPP6R1, MRM1, MTMR3, CEP95, INO80, ZRANB1, SLC1A5, SERINC3, GCLC, IARS1, CARS1, NDEL1, STK40, TMEM140, GSTO1, SSC4D, PAFAH1B1, TRIM21, SLC3A2, FLCN, STOML1,
RIOK3, AFG2A, SNAPC4, TENT4B, ATP6V1B2, GNPNAT1, ID3, GOLGA5, ZBTB2, KBTBD2, LGALS3, AP3D1, AEBP1, ANKRD28, CEP162, ALDH18A1, ARFGEF2, ABITRAM, MIB2, MIA2, GGNBP2, TUT4, NFIL3, C5orf47, CSGALNACT2,
CARF, ECPAS, SARS1, DCUN1D3, IP6K2, TRIM46, EIF2S2, IFNB1, SLC38A2, OGA, NIBAN3, TATDN2, NARS1, IFRD1, TBC1D17, IFIH1, HDC, RSAD2, GNA13, PCK2, POLR3E, TAP2, BRD3OS, PLCXD2, ATP2A3,
EPC1, PSPH, GTF2A1, ST7L, FNIP1, LSM14A, CALCOCO1, BEND7, VEZF1, STAT1, GTPBP2, IMPACT, SMIM10L1, MTHFD2, CAB39, ZFYVE9, SPRING1, JDP2, KDM5A, PPP4R3A, SND1, MEPCE, TMEM69, NELL2, TNRC18,
TP53, NECAP2, PHF20L1, MTHFR, ZNF280D, ARHGAP5, TMEM168, IL17RA, ZNF655, CREBZF, TNFRSF12A, DYNC1LI2, RBM19, CCDC186, HELZ2, LZTS2, GUCA1B, METTL13, TRIM26, HAPSTR1, EIF3A, LONP1, RRP12, CYLD, ATF5,
WASHC5, ITFG2, TARS1, CR1L, CNPPD1, SLC7A5, SPICE1, CEP350, BLTP3B, RCHY1, IFIT2, AJUBA, PRKCQ, BCAT1, PPP1R15B, KIDINS220, SLC7A11, ADAMTS6, ANKRD11, BCAN, SENP2, CYB5R1, NOP14, ABL2, PRMT3,
TCTN1, CLCN6, ALDH1L2, UTP14A, DUSP8, TBPL1, GABARAPL1, PYCR1, REPS1, PIP5K1A, SESN2, RAB5A, CYB5R2, ENDOV, TREX1, DHX58, LAMP2, TRIM56, PLK2, AFTPH, RBM39, BRAP, NFE2L1, ATF4, ZC3H10,
GCLM, PAQR3, TAB2, CHD2, TLK2, MX1, CMTM3, MON2, PHF3, ABCA5, CREBRF, ANGPTL6, BRD2, ZNF346, ATF3, TMA16, ZBTB10, LHFPL2, ZYX, RNF111, ZNF316, PTPN23, HNRNPC, POGK, IPMK,
INVS, SLC19A2, BANP, TTC17, TMEM214, MTM1, PHF23, ILF3, RHBDD1, SOX6, MTBP, METTL21A, POLR3C, EGFR, KDM7A, MORC2, AVL9, GARS1, PHF21A, DET1, MAP1B, MED13L, KLF9, CCNL1, BTBD19,
TCP11L2, NLRC5, CALCRL, MFSD1, ORAI2, LEPROTL1, RUSC2, WDR43, CEP126, ATP6V1H, SH3TC2, DDX47, CFTR, KRTCAP2, ODR4, LIMS1, RNF185, C2orf68, GAK, FN1, ZNF180, TANC2, IFI35, XBP1, DUSP16,
WAC, C18orf54, PHLDB3, ERF, SCPEP1, TOR1AIP1, SHMT2, CCAR1, ARNT, AGAP1, ZBTB21, ERN1, SCLY, TRMT1, SEL1L, SRXN1, PARP10, AEN, METTL22, NOP58, FBXL4, LANCL1, IFT172, PTPN21, VCPIP1,
LAMP1, PNO1, UBXN6, USP2, NEURL3, ANKFY1, TOR3A, ZBTB24, ZNF397, FPGT, PIGN, CCDC174, H3-3B, SPG11, HHIPL1, FLT3LG, ZNF598, PTP4A1, SPTY2D1, NHLRC2, EIF4G2, EIF4EBP1, ABTB1, AFF1, RNF123,
MEA1, LTV1, IMP4, THAP2, KDM3A, CLK4, ZBTB11, GABARAP, ATP6V0B, NUPR1, ZNF202, ZUP1, ING3, RNF19A, NOL8, PNPT1, CD47, WHAMM, MARS1, MED13, ERBB3, SMAD7, STARD5, RNF14, FIZ1,
LARP1B, UBXN4, CTSL, RXRB, NR1D2, CEBPB, RNF31, CNOT4, SH2D6, APOBEC1, KLF6, ITPKC, PHYHD1, MFSD11, RND1, NUMA1, AHI1, NR2C2AP, CCDC91, DPF2, SUSD6, STAT2, ZNF282, CMSS1, PPP4R2,
ERBIN, DAXX, HPS1, ALG1, RAF1, CLN8, YPEL5, IP6K1, DYNC1LI1, NFKBIL1, GPR108, RAB39B, CAMK2D, KDM6B, ZKSCAN7, WFS1, SLC7A1, ZFP62, CCRL2, BROX, KDM4A, HERC6, FBXL20, ZKSCAN5, ZSCAN25,
CSF1, ZBTB6, ZHX2, BBC3, CLCN7, RARS2, OTUB2, NSUN3, STMP1, MDM2, OSGIN1, TRIT1, IER2, PNPLA6, MYLIP, PER1, WDR75, PNRC2, AIG1, GHITM, DDIT3, RAB11FIP2, MOB1A, AMOTL2, MTSS2,
GCC1, TRIB3, NR1H2, POLI, BID, KLF3, RAB28, CHAC1, DENND4A, RELB, GPR137B, RB1CC1, FOXJ2, IRF2BP2, ZNF24, CP, ATF6, RIC8A, KRCC1, USP18, EIF5, SLC35D2, GTF2H1, ISG20, ALS2CL,
RAD52, ASNS, PPRC1, KANSL1, DTX1, TNPO2, BCLAF1, MIER1, PHGDH, KHNYN, SORL1, ZCCHC2, BTG2, TRIP6, DTX3L, SERTAD2, AP4B1, CPEB2, ARHGEF2, PRNP, SECISBP2, TSHZ2, BLTP3A, KPNA4, HOXB9,
USP47, SRRM2, NUB1, KRT16, JUNB, HERPUD2, PARP8, VPS33A, ZFR, RRM2B, NKAPD1, CDC42EP1, CLCF1, EPRS1, ZNFX1, MCRIP1, PARP14, DYRK1A, LATS2, PRPF38B, GADD45G, LEMD2, SIAH2, MEF2A, SPHK2,
ZSCAN26, RHBDF2, SLC60A1, ZFP36L2, HMCN2, SLC25A22, MRPS18B, PLXNC1, HERPUD1, JMY, KLRB1, LGALS8, MAFG, IRF1, IRS2, SP100, CLDN12, PAX3, RHOB, UFL1, SHROOM3, DPP7, RNF114, DCAF5, CHCHD10,
RSRC2, SQSTM1, ARID5A, PICALM, AARS1, TCEA1, MROH6

Decreased expression (1108):
ITGB3, EMILIN1, ARHGAP32, KCNJ13, PIF1, CEP192, TONSL, LMO7, SAE1, NUP205, SLC39A10, SSR1, TRAIP, RNF157, SKP1, TSPAN10, PBX3, METRN, S1PR2, FAM120A, TKT, HIP1, TPM3, TXN, PBK,
RELL1, SH3BGRL, NEK6, SNX25, CS, RRM2, CLMN, MLANA, SLC16A3, L2HGDH, SKA3, BARD1, FAM3C, HAUS3, PTOV1, ITPKB, FZR1, UBE2C, ARPC4, CDKN2C, TSLIG3A, MRPL51, GULP1, DNAJC9, HSD17B11,
CDCA2, PSMA2, DDX1, TBC1D4, UBL7, ATP5F1A, LRRC58, ENPP2, NAV1, SLC45A2, SLC25A5, ARFGEF3, DNAI1, PGAM1, RANBP1, LDHB, KDELR2, TIAM1, TMA7, ATAD2, CYB5A, CADM1, MYADM, UBASH3B, GDF11,
EOGT, PRMT2IP, WDHD1, SLC31A1, SNU13, MASTL, CPNE3, MRPL18, EXTL3, TUBB6, RAC1, IREB2, ITGA9, KLHL13, CDC25A, E2F2, PLIN3, IDH1, SDHB, ZWINT, AGT, SEMA3G, PLK1, POR, GDI2,
TBX2, IDH2, PYGB, MGAT4A, UGCG, PDK3, SKP2, GRHPR, SPARC, AK2, HMGA1, PLSCR4, HMGCS1, MAST3, HAPLN1, LPGAT1, YWHAE, IFI30, MAP4K4, MYO18A, TICRR, MCM3, TMED10, GPS1, HNRNPA0,
CSNK1E, TUBA1C, ARHGAP18, GPR180, DUT, PFKM, RFC5, SEC14L1, PSAP, ALG6, SLC29A1, GUSB, MCM5, TPM4, SLC25A1, RANGAP1, CDCA7L, PLCG1, CENPN, NARF, B4GALT5, GALK1, TUBA1A, EHHADH, DHRS3,
USP1, HMCN1, ATP5IF1, GFOD1, ANPEP, HNRNPA1, NCAPD3, YAF2, KIAA1549, CDC45, PRDM16, COX7B, COL4A2, ATP5MG, IVNS1ABP, NQO2, ANTXR1, SLC25A35, TMEM63B, CDC25B, CD44, CKS2, PSMA5, CENPE, SMS,
AURKB, SLC25A3, SUN1, RPL7A, FBXL7, CHCHD2, HMMR, PHACTR2, AFAP1, KANK2, DEPDC1, RPL41, NUP43, AKR1D1, HADHB, FEN1, MYBL2, FOXK2, TRH, EPHA7, FSTL1, CHAF1B, PDE9A, ANGPT2, HSPB2,
MCM6, BIRC5, SYNPO, ZFHX4, COPZ1, TOM1L2, NCAPG2, SDC4, KIF11, ABI2, NISCH, SMARCD1, ST3GAL1, PRDX1, CEP55, CERS5, FUCA1, CCT8, CCNY, GJB2, H2AC4, ANGPTL2, CORO1C, FZD7, S100A1,
CACYBP, SUB1, MAP7D1, ABLIM1, BACE1, TTYH2, ATP1A1, EXT2, ANXA2, GYS1, ALDOA, SDC1, STOM, TUBA1B, PMF1, POLA2, FMNL3, CROCC, SREBF2, RFWD3, AKT1, CCNE2, DLGAP5, TEAD2, FRY,
RETREG1, MARCKSL1, INSIG1, PRIM1, ACADM, MYCBP2, PWWP3A, ERG28, SSBP4, CDHR4, CIT, OXCT1, SPTSSA, NUP85, DTNBP1, FBXO10, LSS, MELK, CALM3, PARVB, TMEM131L, PRKAR2B, DIAPH3, ITGA6, EHD4,
EPB41L2, GNG2, MMGT1, RASSF3, DCLK1, PMM1, DHFR, STK35, AKR1B1, FKBP5, BSG, MYEF2, CLSPN, TTLL12, ACACA, PLEKHG3, RAD51AP1, MXD3, GNB5, XKR5, TRIM37, HSP90AA1, APOLD1, CYP51A1, EVL,
CLIC1, EVC, TLCD4, TTK, BRWD3, COTL1, FDFT1, PIK3R2, TIPIN, EZH2, EPB41L4B, H2AC25, ADAM12, ARHGAP30, KLHL30, S100A4, CCT5, MCM2, SPECC1, DKK3, CIP2A, PLXND1, PTPRM, NANS, KIF2C,
SIPA1L2, PRPF4, SMTN, MED14, CSK, MKNK2, NASP, TPRA1, HMGB1, GPM6A, HSPA8, TMCC3, MREG, G3BP1, GALK2, WDR76, CTSB, DUSP7, CRYBG3, DOCK7, MDC1, SH3PXD2B, LASP1, TBC1D2B, HASPIN,
SMPD1, PTMA, SEMA4G, PFKP, PARPBP, RAB12, TMEM263, PSME1, RFC3, PDIA3, MAGED1, SUMO1, ANXA6, ADAMTS1, MBP, XPNPEP1, PSMC1, GBX2, RACGAP1, CSTF2, SCAMP1, INPP4B, SLC25A13, KNL1, ATP5MC3,
TSHZ1, RNF145, KLHL42, FCHSD2, RFC4, MIS18A, FABP5, TRAPPC1, ITGB1, RPS4X, GNA11, CPQ, LDHA, ALG14, SLC2A1, ERMP1, ST6GALNAC3, UHRF1, MSMO1, ALDH9A1, RCN2, RAPGEF3, LRRFIP1, NACA, TARDBP,
C1orf198, MATN2, FANCD2, TTF2, LGMN, IER3, IQGAP3, TOP2A, SEPTIN9, LDLR, MFGE8, GLRX3, ANP32E, NAP1L1, EIF3L, HMGB2, ZFPM1, MC1R, ST13, NR2F2, SLC25A4, NOP56, RPS6KA3, ACOT7, ESPL1,
TSPAN13, PIGS, ABCA12, NUP93, NOLC1, GEN1, RIN2, TMEM260, BUB1, MCM4, CTSZ, EDEM1, GJA3, ARHGDIB, PCYOX1L, FADS2, CALM1, MAP2K6, PMEL, DHCR7, ATP5PF, H2AC19, NHP2, TK1, GOT2,
PALM2AKAP2, PAPSS1, MYO1B, MAPK8IP1, NFATC2, STARD4, ECI2, TRIB2, TYR, GRIA4, CNTFR, GNAS, CCND1, NIPA1, FKBP14, BUB1B, ARF3, HJURP, DAGLA, ATP13A3, PCYOX1, NET1, P4HA2, DIP2B, SRPK1,
SCFD2, CAPN2, DAG1, RFC2, BCL7A, MYO5A, CCNB1, FBXO5, SYNGR1, CYB5R3, MINK1, GPC1, ACTN4, UQCRH, SEMA4C, DNMT3A, CDC7, MYLK, DEK, ADK, LGALS3BP, BRIP1, LZTS3, RASGRP3, NCAPG,
NSL1, RASSF2, HIGD1A, TMEM43, MAD2L1, PIGQ, PSEN2, TMEM268, POLE, ITM2C, DHX9, TRIM2, GNG7, COL16A1, ARHGEF39, NUSAP1, QARS1, SCARB1, ALMS1, HS2ST1, ZGRF1, ATP5F1B, CDCA5, CENPW, KHSRP,
MIS18BP1, EIF4EBP2, SDHD, AAK1, PACS1, DPYSL3, CDKN2D, LMNB1, MSH6, FKBP9, CCNE1, RTN4, UGP2, CA14, C1orf21, TRIM59, MCM7, ATP1B3, RHOG, TTC21B, MAP3K4, HDAC1, ATP5MF, ADSS1, SMC2,
CDCA3, CNIH1, IMPA2, RBL1, SMIM30, TUBB2A, CBX3, CKAP2, PDK1, COPG1, ORC1, UBE2S, SASS6, PLEKHA3, CPT1C, NAV2, KNSTRN, MINDY2, ST3GAL5, WDR91, DTL, PPP2R5D, LIN9, ELMO2, CPD,
TPD52, CKAP4, POLD2, MYC, TUBB4B, OGDH, EPHB4, UCK2, TM4SF1, PTPRJ, ATAD5, H3-3A, MKI67, TIMP2, PTPRS, TLN2, FAM111A, CCNA2, ANO8, SPATS2, DIXDC1, KIF23, ACLY, SLC25A23, RBBP7,
PRDX4, KIF14, TEX30, KCNQ5, SPIDR, STIP1, OSBPL6, ANXA1, CYFIP2, NACC1, PPIA, HAT1, SLC6A17, HSD17B7, DNMT1, PLK4, SH3GLB2, KIF20B, SLC30A5, COX6B1, HMGN2, RAD54L, TPX2, SDHC, KCTD12,
RPS25, HELLS, NUDT16L1, JPT1, WASF2, PTPN6, PIK3R3, TSEN34, ST6GAL1, ZMYND19, MTSS1, SHC4, CDK5RAP2, ENAH, METTL26, HAUS6, NUP133, KLC1, ASPM, SLC35A4, VDAC2, SORBS3, PAQR7, CA6, LTA4H,
OGFRL1, DCK, WEE1, UNC119, MAPK3, MACF1, UBE2T, EGLN1, ECT2, PRDX2, PEG10, CDK2, PDLIM1, ANP32A, S100B, TROAP, PGK1, HNRNPL, RPA2, NUP210, RPA1, SEC24D, FMNL2, TEDC1, HNRNPU,
CHAF1A, MMD, ALDOC, ABHD8, RIN3, POLD1, SFXN1, PPME1, CAV2, NEMP1, TMEM33, GNAI2, RTKN2, DPYSL2, OCA2, HPRT1, AURKA, MYO7A, TMEM9, TXNDC12, GYG1, PIANP, PRPS2, ACAT1, LTBP3,
KIF22, ASF1B, ABL1, BPNT1, LMO1, SYTL2, CEP250, RPS6KA2, BNIP3L, LDLRAD3, ME2, TIMELESS, PAXIP1, GNPTAB, KNTC1, ZRANB3, RNF217, G2E3, ARID5B, CXCR3, SLC16A1, SLC12A7, SULF2, KIF18A, BEND6,
CKAP5, SINHCAF, LPAR5, RAD51, WDR1, LGALS1, RAD18, ANAPC5, SPAG5, B4GALT1, CTDSPL, NFIC, TNFSF9, MLLT6, BPGM, MPZL1, RASA3, SLC7A4, XPO1, CENPA, EXO1, CYP39A1, PKM, GASK1B, CALM2,
RGL1, RRM1, TYMS, RPS15, SCRN1, PRR11, PARP1, TRPV2, SUPT16H, CLCN5, IPO5, SH3RF1, NCAPH, CDC20, CD81, NCKAP5L, UGDH, MRPS21, DAAM2, BRI3BP, RAD21, TMEM132A, TPCN1, MITF, ARSB,
KIF15, GMPS, MDH1, PFN1, PRIM2, GAS2L3, TMEM109, FAM178B, NUDT4, TECPR1, IL10RB, PRKCZ, ELK3, RFC1, ALYREF, ARL6IP1, INCENP, NUP107, SLBP, SACS, KIF4A, SLC44A1, BAG2, RPL37A, CBX5,
CYB5B, AK4, CFL1, SPC25, PDXK, CCNF, MAPRE2, SURF4, POLQ, ACVRL1, FASN, CERK, CDK15, CAPNS1, VIM, NFIA, SHMT1, MCOLN3, RANBP17, AIFM1, CKB, TES, TUBB, IDI1, ADGRA3,
LRRC8B, FDPS, DBI, MAP3K5, SPARCL1, MTCH1, FIGNL1, RNF128, OLA1, TCF19, TRIP13, SORT1, GSN, CSNK1G2, SUV39H1, STIL, TJP2, DOCK5, KANK4, JARID2, PCOLCE, NAA10, WDR90, NDC80, HMGCR,
SLC25A10, JPT2, ITGAV, CDK1, ATP5MJ, VILL, ANXA5, BCR, ZWILCH, POC1A, KPNA2, CCNB2, MPRIP, ATP13A2, CDC6, TMEM64, PHB1, YWHAZ, RPS29, C5orf15, TRAK2, STK39, RARB, NRP2, USP46,
PANK3, XXYLT1, TRAF4, MAN2A1, PIDD1, COX7A2, CDCA8, PTGDS, ST6GALNAC6, FBLN1, ECHDC3, MMS22L, WASF1, MSI2, CFAP54, DIP2A, SPDL1, APLP2, MAN2B1, GLUL, TECR, CTTN, DHCR24, SRSF1, CRYAB,
SKA2, CCND3, DSTYK, CYC1, STMN1, SQLE, BRCA2, ADGRA2, VDAC1, LGALS9, MARCKS, ENO3, DOCK11, HK1, SPTBN1, CNN3, SLC6A6, BNIP3, CAPG, ARPC3, DAB2IP, CELSR2, ERGIC1, BRCA1, ITPK1,
SRSF2, PPM1G, STEAP3, MEX3A, PGP, MCC, CDR2L, BAK1, TCP1, YWHAH, RNPEP, PLOD2, CRIP2, ALDH2, PFKL, HYAL1, PLOD1, CTNNAL1, ADGRL2, IGF2R, STOX2, CELF2, ADGRE5, BACE2, PNN,
PLEKHA2, EPHX1, NDC1, OAT, SMARCC1, GXYLT2, PTPA, STX7, RANBP3, CRACD, TMBIM6, FAM171A2, POFUT3, H3C13, NONO, GALNT12, ITPA, TSPAN14, RAB11FIP4, SGO2, TBL2, RDX, GPR157, CBX6, DPY19L1,
PGM1, TET1, PNKD, ANLN, H2AX, XYLT2, HNRNPA3, PCNA, MRPS25, NEBL, PCLAF, CHTF18, CCDC13, SMARCA4, CAND2, KIF20A, BUB3, SPTLC2, ATP5F1D, TSPAN3, PLXNB2, H2AC20, DENND2B, ARHGAP6, SMPD4,
HSD17B12, ARL5A, PEAK1, MORF4L2, LSM3, RPL27A, MDH2, TFDP1, TRAM1, UNC5C, STK10, MBOAT2, IPO9, HELB, FKBP4, POLA1, DCC, ZDHHC20, CSE1L, DGKZ, SSPN, FBXO21, IMPDH2, RPS21, DTYMK,
CACNB3, GAS7, E2F1, PRC1, MORC4, PAQR6, EXOC3L4, AHSA1, H1-4, L3MBTL2, LRP8, ORC6, TUFM, DICER1, ADGRL1, BLM, CDT1, CKAP2L, BKGD, ATP5PO, TPI1, DEPDC1B, TGFBR2, FAM114A1, SIPA1L3,
FADS1, RPS28, TMEM176B, ATXN1, TOPBP1, FOXM1, SFPQ, TMEM51, LMNB2, ADAM23, PREX2, LIG1, MEF2C, FAM162A, ZNF367, CHN2, AKAP12, PLXNA1, ADCY7, RAPH1, ESCO2, TCIRG1, TMEM50A, MEST, RBM3,
ATP6V1E1, ERCC6L, PIP5K1C, CRTAP, MIF, ROBO1, KIF18B, KIAA0930, YWHAQ, SLC9D1, SHC3, MSH2, RDH11, SNRPE, ARHGAP11A, MTAP, LBH, NEDD4, GPSM2, H3C1, HK2, MEGF6, EIF4G1, TMEM123, ATG9A,
ADAMTS4, MGAT5, APOE, COXFA4, MCM10, IGFBP4, NCAPD2, GPD1L

Gene list: GSE110708_0_v_3_adar_mouse
ctrl 36h ifnb control sgrna non targeting 5 b16 melanoma vs adarsg1 36h ifnb 1 adar ko sgrna b16 melanoma (RummaGEO, )
Study: GSE110708
Link: https://rummageo.com/term-search?q=GSE110708
